Organism: Homo sapiens
Source: Enrichr library LINCS L1000 Chem Pert
Set type: genes differentially expressed after treatment with a drug or compound
Resource: https://clue.io/

Up-regulated or higher (109):
- ABO (ABO, alpha 1-3-N-acetylgalactosaminyltransferase and alpha 1-3-galactosyltransferase)
- ACSF2 (acyl-CoA synthetase family member 2)
- ACTR1A (actin related protein 1A)
- ADA (adenosine deaminase)
- ADH5 (alcohol dehydrogenase 5 (class III), chi polypeptide)
- AKR1C2 (aldo-keto reductase family 1 member C2)
- ALDH1L1 (aldehyde dehydrogenase 1 family member L1)
- ALMS1 (ALMS1 centrosome and basal body associated protein)
- ANKRD12 (ankyrin repeat domain 12)
- ANP32A (acidic nuclear phosphoprotein 32 family member A)
- AOX1 (aldehyde oxidase 1)
- APEH (acylaminoacyl-peptide hydrolase)
- APOE (apolipoprotein E)
- ARHGAP28 (Rho GTPase activating protein 28)
- ASCL1 (achaete-scute family bHLH transcription factor 1)
- ASRGL1 (asparaginase and isoaspartyl peptidase 1)
- B9D2 (B9 domain containing 2)
- BNC2 (basonuclin zinc finger protein 2)
- C2CD5 (C2 calcium dependent domain containing 5)
- C5 (complement C5)
- CA14 (carbonic anhydrase 14)
- CACNA1D (calcium voltage-gated channel subunit alpha1 D)
- CACYBP (calcyclin binding protein)
- CALD1 (caldesmon 1)
- CAPN7 (calpain 7)
- CAV2 (caveolin 2)
- CBFA2T2 (CBFA2/RUNX1 partner transcriptional co-repressor 2)
- CBLL1 (Cbl proto-oncogene like 1)
- CCDC144A (coiled-coil domain containing 144A)
- CCL25 (C-C motif chemokine ligand 25)
- CCR9 (C-C motif chemokine receptor 9)
- CD33 (CD33 molecule)
- CDC14A (cell division cycle 14A)
- CDC20 (cell division cycle 20)
- CDHR1 (cadherin related family member 1)
- CEP76 (centrosomal protein 76)
- CLN3 (CLN3 lysosomal/endosomal transmembrane protein, battenin)
- CLPX (caseinolytic mitochondrial matrix peptidase chaperone subunit X)
- COL8A2 (collagen type VIII alpha 2 chain)
- CPA4 (carboxypeptidase A4)
- CPD (carboxypeptidase D)
- CRAT (carnitine O-acetyltransferase)
- CREB1 (cAMP responsive element binding protein 1)
- CYP2E1 (cytochrome P450 family 2 subfamily E member 1)
- CYP2W1 (cytochrome P450 family 2 subfamily W member 1)
- DCAF10 (DDB1 and CUL4 associated factor 10)
- DLGAP4 (DLG associated protein 4)
- DNAH9 (dynein axonemal heavy chain 9)
- DNAJC6 (DnaJ heat shock protein family (Hsp40) member C6)
- DNMT3L (DNA methyltransferase 3 like)
- DSG2 (desmoglein 2)
- DTL (denticleless E3 ubiquitin protein ligase adapter)
- EI24 (EI24 autophagy associated transmembrane protein)
- EIF1AX (eukaryotic translation initiation factor 1A X-linked)
- EPN2 (epsin 2)
- EPOR (erythropoietin receptor)
- ERLIN1 (ER lipid raft associated 1)
- FFAR2 (free fatty acid receptor 2)
- GCFC2 (GC-rich sequence DNA-binding factor 2)
- GDI2 (GDP dissociation inhibitor 2)
- GHR (growth hormone receptor)
- GRID2 (glutamate ionotropic receptor delta type subunit 2)
- GTSE1 (G2 and S-phase expressed 1)
- H2BC8 (H2B clustered histone 8)
- HCRT (hypocretin neuropeptide precursor)
- IDUA (alpha-L-iduronidase)
- ITGA8 (integrin subunit alpha 8)
- JPT2 (Jupiter microtubule associated homolog 2)
- JUN (Jun proto-oncogene, AP-1 transcription factor subunit)
- KAZALD1 (Kazal type serine peptidase inhibitor domain 1)
- KIF18B (kinesin family member 18B)
- KLHDC2 (kelch domain containing 2)
- L1CAM (L1 cell adhesion molecule)
- MAIP1 (matrix AAA peptidase interacting protein 1)
- MAP2K3 (mitogen-activated protein kinase kinase 3)
- MBNL2 (muscleblind like splicing regulator 2)
- MNAT1 (MNAT1 component of CDK activating kinase)
- NAV2 (neuron navigator 2)
- NAXD (NAD(P)HX dehydratase)
- NMT1 (N-myristoyltransferase 1)
- NOTCH1 (notch receptor 1)
- PKP3 (plakophilin 3)
- PLP1 (proteolipid protein 1)
- PLS3 (plastin 3)
- PLXDC1 (plexin domain containing 1)
- PLXNA1 (plexin A1)
- POLD4 (DNA polymerase delta 4, accessory subunit)
- PPFIBP1 (PPFIB scaffold protein 1)
- PRKAG2 (protein kinase AMP-activated non-catalytic subunit gamma 2)
- PROS1 (protein S)
- PTGDR (prostaglandin D2 receptor)
- PTK2B (protein tyrosine kinase 2 beta)
- RFX1 (regulatory factor X1)
- RNF34 (ring finger protein 34)
- RNPS1 (RNA binding protein with serine rich domain 1)
- RPS6KA1 (ribosomal protein S6 kinase A1)
- SLC30A10 (solute carrier family 30 member 10)
- SLC38A6 (solute carrier family 38 member 6)
- SLC3A2 (solute carrier family 3 member 2)
- SMC1A (structural maintenance of chromosomes 1A)
- SNCA (synuclein alpha)
- SPPL2B (signal peptide peptidase like 2B)
- SRC (SRC proto-oncogene, non-receptor tyrosine kinase)
- STXBP2 (syntaxin binding protein 2)
- TBC1D1 (TBC1 domain family member 1)
- TRIM13 (tripartite motif containing 13)
- USP14 (ubiquitin specific peptidase 14)
- VWA7 (von Willebrand factor A domain containing 7)
- ZWINT (ZW10 interacting kinetochore protein)

Down-regulated or lower (186):
STAT5B, ANKHD1, ADCY1, FGFR2, DDOST, ZSCAN2, ADRB2, GGTLC2, KCNK15, FGF18, EGFR, DUSP3, AHCYL2, TXNL4B, AMH, CCNK, CHRNA5, ACADL, CAPN3, ARHGAP26, CHST3, CCNC, WASF3, HCG4B, ANKRD36BP2,
RASA1, TOR1A, B3GAT3, FKBP14, CDC14A, ZSCAN18, FUBP1, AQP9, FERMT2, CNOT4, ANO10, GABRG2, CD4, CLSTN1, COL4A6, CHRNA4, ELMO1, ADSS2, ANXA2, DCAKD, GTF2A1, CCDC85C, ELF5, NUP133, H2AC4,
BCL6, GUCA2B, GIP, CILP, GNAS, PIP4K2B, RNH1, ADGRE3, PPWD1, ADAM5, NOP14-AS1, ADAM3A, EED, ACTB, OXCT1, CHI3L1, DRAP1, ANKLE2, ASB1, SLC37A4, IKBKE, DEGS1, CLDN11, CIAO3, COL5A1,
KHDC4, GARNL3, CDC42EP3, CAPNS1, ACSBG1, GNB3, ARAP3, BBIP1, GOLPH3, EVL, LAGE3, DAXX, SACK1E, BTD, CAPRIN1, GUCY1A2, TGFBR2, HAL, HROB, SMC4, KIF14, GPX7, GDF2, ATP6V1D, FAM120A,
ELAC1, ESRRA, BDH1, FRAT2, AGGF1, CENPA, BCAR3, AMD1, NENF, CD164, ZC2HC1C, GAS7, HFE, TIMM17B, GK, C8orf44, FOLH1, CETP, H2AC8, CDC16, PAFAH1B3, HMGCS1, ABHD2, CALU, CDKL5,
ACKR1, PSME2, ZNF862, FXYD3, TRAM2, EPHA4, ANXA3, MRM2, CDH18, RPN1, CHD9, DOT1L, DBN1, ITGA2B, GNPDA1, BABAM2, RB1, ATP8B4, PTPRC, H2AC6, COX5B, ALOX12B, ADAMTS7, DLX4, GYG2,
MAPK13, ATP6V0A1, CD86, ALOX12, RECK, APP, MYL9, ADCY2, EIF4EBP1, ADCK2, ALAD, UBE3C, AXIN1, AMBRA1, IFNA2, ACTR5, APAF1, ARIH2, CD47, BACH1, CES3, JMJD6, ASNS, CDH4, RALA,
ARL1, ADH5, ASTN1, ANKRD2, LBR, FLJ11292, GMIP, COA1, HCN2, C7, GFI1B

Gene set: CPC005 HT29 24H-rhodomyrtoxin b-10.0
